Organism: Homo sapiens
Source: Harmonizome dataset CMAP Signatures of Differentially Expressed Genes for Small Molecules
Set type: small molecule perturbation
Association: gene-small molecule associations by differential expression of gene following small molecule perturbation
Measurement: gene expression by microarray

Increased expression (99):
SGPP1, VEGFA, TTC38, ASPSCR1, SULT1A2, TFCP2, WWOX, RPL31, IKZF5, DCUN1D4, KRT86, PPP3R1, TNKS2, ZNF358, DBT, ZFYVE9, EYA4, LPIN2, SLC25A44, GPR137, GOSR2, KIFC1, MON1B, AGGF1, ANKRD12,
CTSZ, PALMD, DYNC2I1, RBM3, RPL23AP7, SLC9A8, HMOX1, APOL2, SRRM2, IFI6, NR4A2, SERINC3, ABHD18, PGAP1, ZNF286A, N4BP1, JMJD6, SMARCA2, TNK1, ZFHX3, UTRN, HIRA, BAX, EMSY, NPEPL1,
DLL3, NDUFAF7, TBCD, RDH11, IFIT1, CD82, AXL, HOOK1, COG5, DCAF13, SFTPB, H3C8, IFIT3, EML2, HP1BP3, TAFAZZIN, INPP4A, FDX1, NDE1, FSCN1, AP1S1, SLC39A7, EPB41L2, METTL3, APH1A,
LARP4B, ZNF580, CHN2, NUP160, SYK, ADPRM, MX1, COL4A6, NCBP3, ITGA2, PIP5K1A, TUBA3C, LMNB1, TCAF1, ACACB, CEP290, PPM1D, MET, IFI44L, CUL7, ATP6V1C1, ST13, RBM12, ZNF783

Decreased expression (97):
- CFD (complement factor D)
- PLD3 (phospholipase D family member 3)
- RNF2 (ring finger protein 2)
- SMA4
- ALDH2 (aldehyde dehydrogenase 2 family member)
- ATP8B2 (ATPase phospholipid transporting 8B2)
- NPR3 (natriuretic peptide receptor 3)
- GAL3ST4 (galactose-3-O-sulfotransferase 4)
- CGREF1 (cell growth regulator with EF-hand domain 1)
- FAM86C1P (family with sequence similarity 86 member C1, pseudogene)
- IL1RAPL2 (interleukin 1 receptor accessory protein like 2)
- CCNT1 (cyclin T1)
- SPSB1 (splA/ryanodine receptor domain and SOCS box containing 1)
- MUC3A (mucin 3A, cell surface associated)
- SHPK (sedoheptulokinase)
- TMEM132A (transmembrane protein 132A)
- OVGP1 (oviductal glycoprotein 1)
- ASAP1-IT1 (ASAP1 intronic transcript 1)
- SLC44A4 (solute carrier family 44 member 4)
- PMCH (pro-melanin concentrating hormone)
- COX6B1 (cytochrome c oxidase subunit 6B1)
- ALPK1 (alpha kinase 1)
- CDKN1A (cyclin dependent kinase inhibitor 1A)
- CXCL3 (C-X-C motif chemokine ligand 3)
- KCNJ12 (potassium inwardly rectifying channel subfamily J member 12)
- PHKG2 (phosphorylase kinase catalytic subunit gamma 2)
- IRF2BP1 (interferon regulatory factor 2 binding protein 1)
- LYL1 (LYL1 basic helix-loop-helix family member)
- MACROD1 (mono-ADP ribosylhydrolase 1)
- KIFC3 (kinesin family member C3)
- DCLRE1B (DNA cross-link repair 1B)
- MAL (mal, T cell differentiation protein (MAL blood group))
- CLDN15 (claudin 15)
- CHMP6 (charged multivesicular body protein 6)
- CARD8 (caspase recruitment domain family member 8)
- TAGLN3 (transgelin 3)
- TOE1 (target of EGR1, exonuclease)
- FBXW12 (F-box and WD repeat domain containing 12)
- SCML2 (Scm polycomb group protein like 2)
- RUNX1-IT1 (RUNX1 intronic transcript 1)
- CLN6 (CLN6 transmembrane ER protein)
- TSKU (tsukushi, small leucine rich proteoglycan)
- KCNMB4 (potassium calcium-activated channel subfamily M regulatory beta subunit 4)
- SLC25A10 (solute carrier family 25 member 10)
- FZD8 (frizzled class receptor 8)
- GPX2 (glutathione peroxidase 2)
- CLCF1 (cardiotrophin like cytokine factor 1)
- SPATA2L (spermatogenesis associated 2 like)
- MNX1 (motor neuron and pancreas homeobox 1)
- GTPBP3 (GTP binding protein 3, mitochondrial)
- ODF2 (outer dense fiber of sperm tails 2)
- HYMAI (hydatidiform mole associated and imprinted)
- ABCB8 (ATP binding cassette subfamily B member 8)
- GLS2 (glutaminase 2)
- JAM3 (junctional adhesion molecule 3)
- CPEB1 (cytoplasmic polyadenylation element binding protein 1)
- BIRC3 (baculoviral IAP repeat containing 3)
- RUSC2 (RUN and SH3 domain containing 2)
- POLH (DNA polymerase eta)
- SLC35F6 (solute carrier family 35 member F6)
- FAAP100 (FA core complex associated protein 100)
- SMPD2 (sphingomyelin phosphodiesterase 2)
- CABYR (calcium binding tyrosine phosphorylation regulated)
- GMIP (GEM interacting protein)
- APBB1 (amyloid beta precursor protein binding family B member 1)
- TRAPPC14 (trafficking protein particle complex subunit 14)
- GALK1 (galactokinase 1)
- HYAL3 (hyaluronidase 3)
- RPH3AL (rabphilin 3A like (without C2 domains))
- DHRS9 (dehydrogenase/reductase 9)
- TPRA1 (transmembrane protein adipocyte associated 1)
- EDN1 (endothelin 1)
- NCS1 (neuronal calcium sensor 1)
- NUDT6 (nudix hydrolase 6)
- ZNF574 (zinc finger protein 574)
- EFNA3 (ephrin A3)
- H2AC11 (H2A clustered histone 11)
- LRP5L (LDL receptor related protein 5 like (pseudogene))
- PARP3 (poly(ADP-ribose) polymerase family member 3)
- DEAF1 (DEAF1 transcription factor)
- SOX12 (SRY-box transcription factor 12)
- HYI (hydroxypyruvate isomerase (putative))
- GNA13 (G protein subunit alpha 13)
- PTCD2 (pentatricopeptide repeat domain 2)
- TSC22D4 (TSC22 domain family member 4)
- NFKBIA (NFKB inhibitor alpha)
- ME3 (malic enzyme 3)
- UNKL (unk like zinc finger)
- FAM53B (family with sequence similarity 53 member B)
- ERN2 (endoplasmic reticulum to nucleus signaling 2)
- RIN1 (Ras and Rab interactor 1)
- CDT1 (chromatin licensing and DNA replication factor 1)
- MRPL52 (mitochondrial ribosomal protein L52)
- B3GNT3 (UDP-GlcNAc:betaGal beta-1,3-N-acetylglucosaminyltransferase 3)
- MXRA8 (matrix remodeling associated 8)
- NHEJ1 (non-homologous end joining factor 1)
- HSPBP1 (HSPA (Hsp70) binding protein 1)

Set: dapsone-1827
